Organism: Homo sapiens
Source: Enrichr library LINCS L1000 Chem Pert
Set type: genes differentially expressed after treatment with a drug or compound
Resource: https://clue.io/

Up-regulated or higher (21):
- BBX (BBX high mobility group box domain containing)
- ADCY2 (adenylate cyclase 2)
- DNAJA2 (DnaJ heat shock protein family (Hsp40) member A2)
- GAR1 (GAR1 ribonucleoprotein)
- CAPRIN1 (cell cycle associated protein 1)
- SGCB (sarcoglycan beta)
- FMO2 (flavin containing dimethylaniline monoxygenase 2)
- CYP2A6 (cytochrome P450 family 2 subfamily A member 6)
- CDC5L (cell division cycle 5 like)
- ADGRB1 (adhesion G protein-coupled receptor B1)
- AHCYL2 (adenosylhomocysteinase like 2)
- OXA1L (OXA1L mitochondrial inner membrane insertase)
- FN1 (fibronectin 1)
- DHRS12 (dehydrogenase/reductase 12)
- ESRP2 (epithelial splicing regulatory protein 2)
- RASA1 (RAS p21 protein activator 1)
- LSM14A (LSM14A mRNA processing body assembly factor)
- HFE (homeostatic iron regulator)
- BAHD1 (bromo adjacent homology domain containing 1)
- ARMCX6 (armadillo repeat containing X-linked 6)
- BCR (BCR activator of RhoGEF and GTPase)

Down-regulated or lower (47):
- IDH3A (isocitrate dehydrogenase (NAD(+)) 3 catalytic subunit alpha)
- SLC26A1 (solute carrier family 26 member 1)
- HMOX1 (heme oxygenase 1)
- CEBPZ (CCAAT enhancer binding protein zeta)
- AKAP9 (A-kinase anchoring protein 9)
- RBCK1 (RANBP2-type and C3HC4-type zinc finger containing 1)
- KCNK5 (potassium two pore domain channel subfamily K member 5)
- CRELD2 (CRELD disulfide isomerase 2)
- AKAP13 (A-kinase anchoring protein 13)
- NR0B1 (nuclear receptor subfamily 0 group B member 1)
- TBC1D1 (TBC1 domain family member 1)
- TCP11L1 (t-complex 11 like 1)
- NTRK2 (neurotrophic receptor tyrosine kinase 2)
- CTTN (cortactin)
- OPRM1 (opioid receptor mu 1)
- P2RY2 (purinergic receptor P2Y2)
- USP7 (ubiquitin specific peptidase 7)
- FAM50A (family with sequence similarity 50 member A)
- NCR3 (natural cytotoxicity triggering receptor 3)
- CEBPD (CCAAT enhancer binding protein delta)
- PLXNB2 (plexin B2)
- RBKS (ribokinase)
- FOXO3 (forkhead box O3)
- NCK1 (NCK adaptor protein 1)
- CD81 (CD81 molecule)
- PARM1 (prostate androgen-regulated mucin-like protein 1)
- HS3ST3A1 (heparan sulfate-glucosamine 3-sulfotransferase 3A1)
- TMT1A (thiol methyltransferase 1A)
- NR0B2 (nuclear receptor subfamily 0 group B member 2)
- PRPF4 (pre-mRNA splicing tri-snRNP complex factor PRPF4)
- ADAM17 (ADAM metallopeptidase domain 17)
- ANKRD12 (ankyrin repeat domain 12)
- EDEM1 (ER degradation enhancing alpha-mannosidase like protein 1)
- KAZN (kazrin, periplakin interacting protein)
- P2RY14 (purinergic receptor P2Y14)
- RASGRP2 (RAS guanyl releasing protein 2)
- DDX31 (DEAD-box helicase 31)
- ETS1 (ETS proto-oncogene 1, transcription factor)
- ZWILCH (zwilch kinetochore protein)
- TXNRD1 (thioredoxin reductase 1)
- JMJD7 (jumonji domain containing 7)
- IL16 (interleukin 16)
- PTPRC (protein tyrosine phosphatase receptor type C)
- EFNB2 (ephrin B2)
- ESR1 (estrogen receptor 1)
- PPM1B (protein phosphatase, Mg2+/Mn2+ dependent 1B)
- INF2 (inverted formin 2)

Set: CPC018 NPC 24H-rosiglitazone hydrochloride-10.0
